# DSEL

Organism: Homo sapiens
Source: CM4AI KOLF21J CRISPRi Gene Perturbation Atlas, Harmonizome

Up-regulated genes (268):
ABCB1, ABHD3, ACVRL1, ADAM18, ADAM7, ADAMTSL5, ADARB2, ADRB1, AGXT2, AKR1B15, ALS2, AMBP, ANAPC1, ANXA8, APOA1, APOL1, ARL13A, ARL14EPL, ARL6IP1, ASB13, ASRGL1, ASXL1, ATG14, ATP8B4, AVPR1B,
AZGP1, BNIP5, BPIFB1, BTBD2, C1orf162, C2CD2L, CACNA2D4, CARMIL1, CARNS1, CASKIN2, CCDC6, CCL5, CCNI2, CCR7, CD14, CD19, CD276, CD83, CDKN2B, CDS1, CEACAM8, CELA2A, CERKL, CFH, CHIT1,
CKM, CLEC5A, CLK2, CMTM5, CPB1, CPN2, CPNE5, CSAG3, CSRP3, CTF1, CTRB1, CXCL16, CYP11B1, DAO, DARS1, DLC1, DLL1, DMKN, DNASE1L2, DSPP, DYTN, ECM1, EEF1G, ELMO3, ENDOU,
EPC1, EPHA10, ERICH2, ESRP2, ETV2, FABP9, FAIM2, FAM151A, FAM240A, FAM90A11, FAM9C, FBXL8, FBXO25, FCSK, FGFBP2, FIMP1, FNDC9, FOXC2, FOXS1, FSIP2, GALR3, GATA3, GBA3, GCLC, GJB3,
GLT1D1, GNG8, GPATCH2L, GPATCH8, GPR153, GPR179, GPR37L1, GPR52, GPRC5A, GRK5, GYPB, GZMM, H1-6, H2BC12L, H2BC3, H4C12, HBG2, HCAR1, HELT, HEXA, HMG20A, HORMAD1, HS3ST4, HTR3E, IFNK,
INKA1, IRAG2, IRX1, ITGA7, ITGB3, ITGB7, KAZALD1, KCNA2, KCNA3, KLF2, KLHL34, KLK7, KRAS, KRT16, KRT39, KRT7, KRT80, LILRA6, LIPK, LOC128125816, LPO, LRRC15, LRRC41, LRRK2, LRRN4,
LY6S, LYL1, LYVE1, MAML3, MRLN, MS4A4A, MTDH, MUC12, MYOCOS, MZB1, NCOR1, NIPAL4, NLRP5, NOX3, NPHS2, NSD3, NUDT18, NUP205, OAZ2, OGG1, OOSP4B, OR2A1, P2RX2, P2RY13, PCDHB8,
PDCD1LG2, PDE1B, PF4V1, PGAP2, PGBDF, PLA2G2C, PLA2G4A, POLG2, POLR2L, POU4F1, PPCS, PPDPFL, PPP1R27, PROC, PRR29, PRRT4, PSCA, PYHIN1, RAB36, RAD50, RDH16, RFX6, RHAG, RNF225, RNF227,
RNGTT, RORA, S100A14, SCAMP2, SCGB3A2, SCRN2, SEPHS2, SERPINA5, SERPINB11, SETSIP, SH3BP1, SHKBP1, SIAH3, SIM2, SLC22A4, SLC22A7, SLC25A41, SLC26A7, SLC6A20, SLX1A, SMIM10L2A, SMPD1, SOCS6, SP140L, SPAG8,
SPDYE8, SPINK14, SPMIP11, SPMIP6, SPRR1B, SPRYD7, SRGN, SRL, STK10, STXBP4, SYMPK, TANGO2, TBXA2R, TESK1, TEX46, TEX48, TGFB3, TGM6, TIMM44, TLE6, TMEM217, TMEM82, TMPRSS12, TNFSF18, TPPP,
TPST2, TSC22D2, TSHZ1, TSLP, TTC36, UTS2, UVRAG, VPS13D, VSIG10L2, VSX2, WFDC9, ZFP92, ZNF132, ZNF431, ZNF563, ZNF585B, ZNF670, ZNF804B
